Organism: Homo sapiens
Source: Harmonizome dataset LINCS L1000 CMAP CRISPR Knockout Consensus Signatures
Set type: gene perturbation
Association: gene-gene associations by differential expression of gene A following perturbation of gene B
Measurement: gene expression by L1000 assay

Increased expression (250):
RGCC, BEX1, IFI44L, SLC16A1, MX1, PITX3, IFI27, EMP1, SLC5A6, SLC4A4, EREG, S100A10, ITGA6, CA2, OAT, IFI6, IRS2, ALOX5AP, CNN3, RUBCNL, PLAT, TLR4, OLFM4, TACC1, RCAN1,
ELANE, TRIM22, AREG, AHNAK, MMP12, PTPRE, IVNS1ABP, DRC9, PRTN3, FN1, MS4A3, USP6NL, EIF2S3, RBBP4, MSX1, ZNF395, NR4A2, DIRAS3, ANXA2P2, PRKAG2, RASSF2, SOX9, REG3A, GABRP, ABCA8,
LAPTM5, NR3C2, AKIRIN1, ZFP36L2, CEACAM1, UCHL1, MME, PLEKHB1, RSAD2, DDX21, RPL10, PTP4A1, APLP2, FERMT1, AZU1, SOX11, PLAUR, ATP2B4, SPTBN1, IFITM1, UBE2L6, AHCYL1, HACD3, EGR1, LGR5,
MS4A12, DSP, CD9, CKAP4, PMP2, OXA1L, STT3A, CLCA4, ACLY, KCNJ2, ATF3, SLC25A37, SERPINB2, ARHGEF6, SEMA6A, CTSZ, IGFBP6, TGFBR3, ADAM10, CD59, ATP6V0E2, LRIG1, COL3A1, HERC6, RFNG,
ID3, NMT2, CD52, HSPA5, HBEGF, STAT1, ANXA3, LTA4H, NAA15, IFIT1, DUSP6, RNASE3, ISG15, EFEMP1, XPO7, ENO2, CTSG, PTCH1, RNASE2, JAG1, CLIP1, MKNK2, HIPK3, RARRES1, SLC17A5,
PBX3, TMEM230, HLA-B, ADAMDEC1, TCL1A, TRIM2, ETS1, SLC16A4, NUBPL, TBX3, DDX60, FAM171A1, SCARB2, DDOST, TSPAN3, SERPINB1, EHF, ERG, DCTN4, EDEM3, ZG16, SEMA3A, FCGBP, SLC2A3, TCIM,
REG1A, HEBP2, MIA, RIOK3, REXO2, RCN2, CEACAM7, FOXO1, ACTB, IFT57, MEX3D, CXCL10, ADD3, GSAP, MCL1, WLS, CDC42, GRB7, TOX3, ANP32A, YIPF5, BACH2, SULT1B1, MYB, FSTL1,
CLCN3, SCAMP1, ODAM, RGS4, NETO2, MEX3C, FOSB, FBN2, EDN3, CRABP1, DNAJC10, BCL11A, LRRC8B, SNAPC3, MAB21L2, YRDC, ABLIM1, CANX, HOXA5, RNASE1, IFI44, MNDA, KCNN4, BTG2, RBM3,
UBXN7, GLUD2, PTPRN2, CHI3L1, TIMP3, NELL1, TNFRSF10B, SCD5, STOM, TARBP1, CNTN1, TM4SF1, CYP1A1, OAS2, PDLIM4, PRKCA, ISG20, LTB, EGR3, MUC2, IRF6, GASK1B, MFSD6, CHMP1B, TOMM20,
SFRP1, CNIH3, STMN2, SMURF2, MYO6, AASS, CDKN2A, PLP1, DDX5, DKK3, C1orf54, XIC, MT1X, SLC7A1, CORO2B, CCN2, GPX1, TMEM131L, MAN2A1, PCYOX1, SPARC, SUCLG2, ERAP1, PKP2, TOX

Decreased expression (249):
MAGEA3, AKR1C3, KYNU, TNNT1, RTN2, RARRES2, MAGEA12, TDO2, SLPI, THBS2, AKR1C1, TNNI2, AKR1C2, HMGCS1, DHRS2, SLC38A1, CP, NUAK1, BGN, MB, CXCL12, ACTA1, HSPB8, S100P, NPTX2,
NELL2, IGF1, MYL1, TMT1A, QPRT, COL11A1, G6PD, EEF1A2, TNNC2, PLXNB2, TXNDC9, RPS4Y1, CKM, SGCE, CEP15, ADGRG2, CASP10, MYL2, CARHSP1, CRISPLD2, BICC1, MUC16, SDC1, FRZB, PDLIM3,
GPNMB, MYL11, SLC25A11, WT1, KLHL41, DES, IDH2, GLDC, ENO3, DEPTOR, NNMT, PLXNC1, KMO, PEG10, ABCB6, ELN, CLDN10, CNPY3, TSPAN4, HPGD, KCNJ16, EVI2A, PPP1R3C, POMZP3, ELF3,
DLK1, AKR1B10, PDE4A, ACTC1, AQP3, TNNT3, TUBA4A, ANGPT1, NXN, TMEM70, CPVL, HAUS7, PDZK1IP1, KCNS3, TGFB1, ASS1, HSPA6, ALB, MCOLN1, CFB, PTN, POLD2, GAS1, TIMP1, C1orf115,
PDLIM5, GAMT, IL13RA1, GBA1LP, CCL21, FXYD2, SUB1, CBS, MN1, CHN1, ABCC4, KRT19, HLA-DPA1, INHBB, PRAME, ALDH1A2, LYPLA1, NQO1, MYOT, ZNF217, EXOC3, SPAG7, MYH2, COL14A1, TBC1D9,
CES1, GUCY1A1, RAMP1, VNN1, TTN, CCNF, NAV3, GUSB, NRCAM, CCL19, MRPL12, ITM2A, CSRP3, SLN, EHBP1L1, ATP2A1, SLC16A6, ASAH1, STK10, CCL20, ACP5, FBP1, IL32, THAP7, EGFL7,
GSTA1, TSPAN13, SCUBE2, IRAG2, SAC3D1, MSC, LAPTM4B, C7, CD70, CADM1, SNAP29, MAPK8IP3, RPA3, PKM, HMGN3, MMP2, MIOS, CISH, MAGEA1, KCNJ15, IKBKE, PIR, QPCT, SEMA3C, PDCD6,
FGFR3, DMTF1, FOLR1, RAB8A, SLC25A46, SERPINE2, ZGPAT, AURKB, KRT7, SDF2L1, NSMF, PHTF2, C2, CTSW, PDE2A, MMP15, ITM2C, CEL, MAMLD1, MFAP4, BIRC5, WWC1, NR2F6, DCTPP1, HSD17B10,
SMARCB1, STK26, RPS6KA4, MEST, HOMER1, HACD1, BCKDK, ADCY1, CIAPIN1, STAB1, GNG11, FAHD2A, LPCAT1, OLFM1, COL2A1, CPE, SLC37A4, GPR137B, INTS6, UBFD1, C3, HOXD1, TNNC1, HTATIP2, INPP4B,
ACSL4, CHST1, POLR2A, CX3CR1, FGFR2, SNX10, MRPL4, PXMP2, PEPD, SF3B4, ACD, KIF18B, IGFBP4, TNNI1, NRXN2, SLC27A3, H2AC6, SAMSN1, MSMB, INTS1, SAR1B, AGR2, ANXA4, DSCC1

Set: NADK
NAD kinase. NADK catalyzes the transfer of a phosphate group from ATP to NAD to generate NADP, which in its reduced form acts as an electron donor for biosynthetic reactions (Lerner et al., 2001 [PubMed 11594753]).[supplied by OMIM, Mar 2008] (NCBI Entrez Gene Database, 65220)
Link: https://ncbi.nlm.nih.gov/gene/65220
